Gene list: 3-Hydroxyflavone
Species: Homo sapiens
Database: Harmonizome dataset DeepCoverMOA Drug Mechanisms of Action
Link: https://pubchem.ncbi.nlm.nih.gov/compound/11349
Set type: drug perturbation
Association: gene-small molecule associations by differential expression of gene following small molecule perturbation
Measurement: protein expression by mass spectrometry

High expression (98):
- ALAS1 (5'-aminolevulinate synthase 1)
- EFCAB7 (EF-hand calcium binding domain 7)
- DUOX1 (dual oxidase 1)
- ABHD17C (abhydrolase domain containing 17C, depalmitoylase)
- CRTC3 (CREB regulated transcription coactivator 3)
- PCBD2 (pterin-4 alpha-carbinolamine dehydratase 2)
- MSRB2 (methionine sulfoxide reductase B2)
- SGCE (sarcoglycan epsilon)
- MTSS2 (MTSS I-BAR domain containing 2)
- STEAP2 (STEAP2 metalloreductase)
- ANKRD36C (ankyrin repeat domain 36C)
- SLC44A2 (solute carrier family 44 member 2 (CTL2 blood group))
- SGK3 (serum/glucocorticoid regulated kinase family member 3)
- OSBPL7 (oxysterol binding protein like 7)
- SLC25A28 (solute carrier family 25 member 28)
- MDM2 (MDM2 proto-oncogene)
- RBM23 (RNA binding motif protein 23)
- GMCL2 (germ cell-less 2, spermatogenesis associated)
- PARP9 (poly(ADP-ribose) polymerase family member 9)
- ABHD3 (abhydrolase domain containing 3, phospholipase)
- BCKDHB (branched chain keto acid dehydrogenase E1 subunit beta)
- IGF1R (insulin like growth factor 1 receptor)
- SLC12A4 (solute carrier family 12 member 4)
- ATP8B1 (ATPase phospholipid transporting 8B1)
- TUFT1 (tuftelin 1)
- BDNF (brain derived neurotrophic factor)
- TLL2 (tolloid like 2)
- ARHGEF40 (Rho guanine nucleotide exchange factor 40)
- FAM241A (family with sequence similarity 241 member A)
- RAD9A (RAD9 checkpoint clamp component A)
- PCBD1 (pterin-4 alpha-carbinolamine dehydratase 1)
- SLC38A10 (solute carrier family 38 member 10)
- ZNF397 (zinc finger protein 397)
- ICOSLG (inducible T cell costimulator ligand)
- PLPP6 (phospholipid phosphatase 6)
- TNS2 (tensin 2)
- RETSAT (retinol saturase)
- TYSND1 (trypsin like peroxisomal matrix peptidase 1)
- GCSH (glycine cleavage system protein H)
- IFIT3 (interferon induced protein with tetratricopeptide repeats 3)
- PGS1 (phosphatidylglycerophosphate synthase 1)
- SEMG2 (semenogelin 2)
- SNX19 (sorting nexin 19)
- MTUS2 (microtubule associated scaffold protein 2)
- PMPCA (peptidase, mitochondrial processing subunit alpha)
- ZMAT5 (zinc finger matrin-type 5)
- ETS2 (ETS proto-oncogene 2, transcription factor)
- RGL3 (ral guanine nucleotide dissociation stimulator like 3)
- SUPT3H (SPT3 homolog, SAGA and STAGA complex component)
- SLC16A6 (solute carrier family 16 member 6)
- FHIT (fragile histidine triad diadenosine triphosphatase)
- IREB2 (iron responsive element binding protein 2)
- STAT2 (signal transducer and activator of transcription 2)
- NOTCH3 (notch receptor 3)
- MARCHF6 (membrane associated ring-CH-type finger 6)
- PIGU (phosphatidylinositol glycan anchor biosynthesis class U)
- DPY30 (dpy-30 histone methyltransferase complex regulatory subunit)
- ZNF691 (zinc finger protein 691)
- HOXB9 (homeobox B9)
- FOXM1 (forkhead box M1)
- COMMD6 (COMM domain containing 6)
- ADI1 (acireductone dioxygenase 1)
- TGIF1 (TGFB induced factor homeobox 1)
- ING4 (inhibitor of growth family member 4)
- TNFRSF21 (TNF receptor superfamily member 21)
- CRTC1 (CREB regulated transcription coactivator 1)
- PGK2 (phosphoglycerate kinase 2)
- HELB (DNA helicase B)
- TRERF1 (transcriptional regulating factor 1)
- HDAC4 (histone deacetylase 4)
- KMT2C (lysine methyltransferase 2C)
- PCLAF (PCNA clamp associated factor)
- CCNE2 (cyclin E2)
- UNC13A (unc-13 homolog A)
- PAQR7 (progestin and adipoQ receptor family member 7)
- PYGM (glycogen phosphorylase, muscle associated)
- TMC4 (transmembrane channel like 4)
- PDCD4 (programmed cell death 4)
- TACC3 (transforming acidic coiled-coil containing protein 3)
- FHIP2B (FHF complex subunit HOOK interacting protein 2B)
- NTSR1 (neurotensin receptor 1)
- ARMC1 (armadillo repeat containing 1)
- TANC2 (tetratricopeptide repeat, ankyrin repeat and coiled-coil containing 2)
- C1QTNF3 (C1q and TNF related 3)
- RIOX1 (ribosomal oxygenase 1)
- KPNA5 (karyopherin subunit alpha 5)
- NDUFS6 (NADH:ubiquinone oxidoreductase subunit S6)
- SLC12A6 (solute carrier family 12 member 6)
- TOP3A (DNA topoisomerase III alpha)
- TMEM135 (transmembrane protein 135)
- EME1 (essential meiotic structure-specific endonuclease 1)
- H1-4 (H1.4 linker histone, cluster member)
- AP1S2 (adaptor related protein complex 1 subunit sigma 2)
- BPGM (bisphosphoglycerate mutase)
- CETN2 (centrin 2)
- DCP1B (decapping mRNA 1B)
- GPATCH2L (G-patch domain containing 2 like)
- COMMD3 (COMM domain containing 3)

Low expression (100):
CELSR3, NTHL1, MUTYH, KSR2, PPAT, CIAO3, ROGDI, VPS37C, KCNK5, ELP3, FGFR1OP2, NTAN1, AMDHD1, ALG11, DPH1, CISD3, DDX11, DDX12P, TWSG1, CISD1, POLR3F, CYP51A1, MSLN, TMEM222, ZHX2,
MEGF8, ADCY9, SLC29A2, UBE2G2, GREB1, POLR2I, SYTL3, SDHB, SSNA1, POLE, PFDN4, ZNF799, PHF13, ZNF77, METTL17, GEN1, ARMC5, G2E3, TNFSF9, NCOR1, DST, SDHC, PRIM2, BID, PLEKHN1,
ATXN7L3B, GINS2, ASAP2, ULK1, FAT4, TINAGL1, POLD1, NDFIP2, TTC8, PIP5K1C, FCHO1, NEU3, EXPH5, BANF1, FIRRM, GLO1, CPPED1, TAF1B, HLA-F, FTH1, ABCE1, SERPINE1, COX5A, YAP1, SUOX,
ADIPOR1, KMT2B, TTLL4, ATOX1, TUSC2, ZNF888, RPP21, IFNGR1, SEPTIN7, RTEL1, FAM110C, IRX4, NOL3, PAIP2, SRI, CCDC127, NLGN2, ATP6V1F, HEMK2, B2M, SP100, FDX1, GVINP1, BSDC1, UQCRH
